KLF10 SIRNA KLF10 HUMAN GSE90566 RNASEQ DOWN
Homo sapiens, ChEA3 benchmark signatures

Content: genes that go down after a single transcription factor is knocked out, knocked down or overexpressed (GEO study)

Genes (309):
ABCC2 ACADVL ACSL3 ADAM9 ADH5 AGR2 AHSA2P AKR1B10 AKR1C2 AKR1C3 ALDH1A1 ALDH2 ALDH3A1 ALDH3B1 ANLN ANP32A ANP32E ANXA2 ANXA4 ARGLU1 ASPM ATF4 ATP5F1B ATP5F1C ATP5F1E
B2M B4GALT4 BAG1 BRCA1 C1S C3 C5 CA12 CANX CBX3 CCAR1 CCDC14 CCNL2 CCPG1 CCT3 CD46 CDCA7 CDK4 CDK5RAP3 CEBPZ CENPF CFH CLDN2 CLIC1 CNBP
COX7C COXFA4 CP CPNE7 CRYZ CYCS CYP24A1 DCDC2 DDX1 DDX17 DDX42 DDX5 DEFB1 DEK DENND11 DKK1 DNAJA1 DNAJC10 DST EEF1A1 EEF1B2 EIF2S2 EIF3C EIF3E EIF3M
EIF4A1 EIF4A2 EIF4B EIF4G2 EIF6 FAU FGA FGB FGG FKBP10 FN1 FTL FUBP1 GABARAP GALNT1 GLRX GNG12 GNL3 GOLGA4 GOLGA8A GOLGA8B GOLGB1 GPX2 GSTP1 HERC2P2
HLTF HMGB1 HMMR HNRNPA1 HNRNPA2B1 HNRNPC HNRNPH1 HP1BP3 HSP90AA1 HSP90B1 HSPA8 HSPD1 HSPE1 IGFBP3 IL6ST IMPDH2 ITGB1P1 ITGB5 KCNN4 KNTC1 KTN1 LACTB2 LANCL1 LDHB LIMCH1
LUC7L3 MAT2A MATR3 MCFD2 MLEC MORC4 MORF4L2 MRPS25 MT-CO1 MT-ND2 MT-ND5 MT-ND6 MTRNR2L10 MTRNR2L4 MTRNR2L8 MTUS1 MUC5B MYL6 NACA NARS1 NDUFA1 NEDD4 NKTR NOP56 NOP58
NPM1 NQO1 NTS NUCKS1 OGT OSTC PABPN1 PCF11 PDZD8 PFKFB3 PGK1 PKDCC PLA2G4A PLOD2 PLS3 PNISR PNN PON2 PPIA PRDX3 PREPL PRKAR1A PRP4K PRPF40A PSMA4
PSMC2 PSMC6 PSMD7 PSMD8 PTMA PTPN18 RAB27B RAD50 RANBP2 RBM25 RBM3 RBM39 RECQL RPL10A RPL11 RPL12 RPL13A RPL14 RPL15 RPL17 RPL19 RPL21 RPL23 RPL26 RPL27
RPL30 RPL31 RPL32 RPL35 RPL36AL RPL37 RPL37A RPL4 RPL41 RPL6 RPL7 RPL9P8 RPLP0 RPN2 RPS13 RPS15A RPS17 RPS18 RPS2 RPS20 RPS21 RPS23 RPS25 RPS27 RPS27A
RPS29 RPS3A RPS4X RPS4Y1 RPS5 RPS6 RPS6KA3 RPS7 RPS8 RPSA RSL24D1 S100A9 SEC11A SEC61G SEC62 SELENOF SEPTIN6 SEPTIN7 SERBP1 SF3B1 SKIC3 SLC25A21 SLC26A2 SLCO1B3 SLTM
SMC4 SMC6 SNRNP70 SPDL1 SQSTM1 SREK1 SRSF1 SRSF11 SRSF3 SRSF5 SSB SSR2 SSR3 STAG2 STAT1 STAT6 SUB1 SYNCRIP SYNE2 TARS1 TAX1BP1 TFPI TGM2 THOC2 TM4SF4
TMED9 TMSB10 TMSB4X TOP2A TPM1 TPM2 TPR TPT1 TRAM1 TRMT112 TSR1 TTC3 TUBA1C TXN U2SURP UBC UBXN4 UCHL1 UGP2 UQCRB UQCRH USP47 USP8 VCAN VEZT
VIM VMP1 VPS13A XBP1P1 XRCC5 YME1L1 ZNF146 ZNF638 ZRANB2
